# TFDP3

Organism: Homo sapiens
Source: Harmonizome dataset CM4AI KOLF21J CRISPRi Gene Perturbation Atlas
Set type: gene perturbation
Association: gene-gene perturbation associations by differential expression of gene A following perturbation of gene B
Measurement: gene expression by RNA-seq

transcription factor Dp family, member 3. This gene encodes a member of the DP family of transcription factors. These factors heterodimerize with E2F proteins to enhance their DNA-binding activity and promote transcription from E2F target genes. This protein functions as a negative regulator and inhibits the DNA binding and transcriptional activities of E2F factors.[provided by RefSeq, May 2010] (NCBI Entrez Gene Database, 51270)

Increased expression (243):
KLRK1 LYVE1 CSMD3 SIGLEC5 DIRAS2 PBOV1 TNIP3 PECAM1 TRIM73 PTGFR TPSD1 MTTP LRRC52 PRICKLE4 ADRB2 PON1 SOX18 CNTNAP4 OR10A2 SLC25A41 SKOR2 OR2AG2 GJB3 NOTUM SMIM5
PAEP CD3E PRG2 IRX1 IRX4 MAGEC1 ASCL2 ZNF648 AOC1 MYOZ2 SERPINC1 SPDEF GPT WNT8B SPINK14 BFSP2 ASGR2 RPEL1 SPACA5 KIAA1755 STAP1 ERAP2 BTBD16 NKPD1 SCN2B
CPNE8-AS1 FMO3 ABCC11 TREX2 TBX10 PNPLA1 FGFBP1 SASH3 CCR7 PRR18 HAPLN2 AVPR1A ROPN1B C4orf54 H2BK1 GNG5B GREP1 BNIP5 PLPP4 ALPG SEPTIN14 SULT1B1 GBP4 MSX2 CBLN2
FCER2 PLVAP NDRG1 SRPX2 CFHR3 TPBGL UPK3A MYBPHL NYAP2 CSRP3 CTRC SLC22A16 HHEX SCN10A MAG ZSWIM2 TNFRSF14 PTPRQ NKX2-4 CAPN14 OR5H6 ATP13A4 ISM2 ADGRE3 PRM1
MYF6 PRR23A IL17REL SLC22A24 KRT3 CHRFAM7A LRRC3C TTC16 IGF2 CALML6 AGR2 KLK3 ASTL DBX2 TBX1 WNT7A BPIFB4 DRD5 TDRD10 TBC1D10C NPHS2 KLF2 DUOX2 OR10R2 DGCR6
CBX8 GABRR1 GLOD5 CLRN2 SPATA31A1 KLHL6 UBQLNL CDC20B ACKR1 LRTM2 TRPM5 CD80 HSD11B1 LHX2 CLCNKA THEM5 PSMA8 NPBWR1 SLC34A3 TMPRSS15 SERPINB7 OR10G3 XCR1 C10orf105 GREM1
TMEM86A GCM1 LST1 INSM1 HTR1B SCNN1B NUTM2D ANKRD55 LY96 CALR3 DEFB134 ABCA10 HIGD2B CLCA4 COL22A1 GPBAR1 REEP6 ZFP90 TAOK1 MAT2B L3HYPDH CLSPN ALDOC AFG2B CHAMP1
SREBF2 XKR9 NLRC5 B4GALT4 ARHGAP17 GEMIN4 FAAP20 GPR75-ASB3 PTPRS NECAP2 PDZRN3 CLINT1 BLOC1S6 CRBN EGR2 IDI2 DEF8 FETUB TPTE2 ARHGDIB FAM193B ADGRL4 NLGN2 COA7 IRF2
LY75 ATAD3A CLDN11 DDX21 MYLK2 RMND5B SLC7A2 SLMAP POLR3F LCOR METTL9 ZBTB7B SAP30L OOEP AP3B2 DELE1 ITSN2 PRSS35 LRRC20 RAB42 TFAP4 DBNDD1 RSAD1 EEF2K PYGL
PIERCE2 SLC49A3 TF KLHL18 SCGB3A2 CRY1 PARP8 DTNBP1 HSCB SOX21 MICB CLDN6 ITGBL1 FANCD2OS CRIPTO3 ABHD6 CADPS2 ACAD10

Decreased expression (115):
KIF1C-AS1 SPMIP2 KHDC3L CYP26A1 FAM110A GAD2 ZC2HC1B DCST1 APOA1 CLNK RP1 SNRNP40 GH2 MGARP PRODH TRPC7 SLC2A7 HTR3E FMR1NB SEMA3G MSX1 ERAS TMPRSS11E PEX14 NFAM1
SUSD2 RGL4 CTNS COL11A2 DAB1 SERPINB3 ERICH6B DEFB135 IL40 CDK20 OR56A4 TTC22 PMP2 CSDC2 ALOXE3 SERTAD3 C1orf167 GNG3 IPO13 N4BP3 HSD17B1 PPM1A ATP7A TMEM171 CCDC180
ANGEL1 CSTF2T COX11 KCTD14 SPMIP6 CLCC1 PEX5L GON7 GPX8 YWHAQ APP-DT IGSF23 HRC MID2 NUTF2 TIMM10B ADH5 FRMPD3 RIDA SC5D RPS27A CDC5L KLK8 GCA SNX5
SETD3 SMN2 ATP5MC2 DNMT3A ATP5IF1 TSLP F2 CENPV CFAP52 TIMM10 NEURL4 DNAJB11 PIGP H2AZ1 SIAH1 SCRIB FTO SOX3 EIF6 RDH16 GTF2A2 RNASEL LHCGR USP50 NOL7
ADCK5 EMG1 SLC25A5 ACTR2 ZNF200 NR1H2 DOCK5 FUT4 FAM13A ERH JMJD4 PARK7 PMM2 FLRT1 HADHB
